Gene list: piperlongumine-1764
Species: Homo sapiens
Database: Harmonizome dataset CMAP Signatures of Differentially Expressed Genes for Small Molecules
Set type: small molecule perturbation
Association: gene-small molecule associations by differential expression of gene following small molecule perturbation
Measurement: gene expression by microarray

Increased expression (100):
- ABHD3 (abhydrolase domain containing 3, phospholipase)
- AHSA1 (activator of HSP90 ATPase activity 1)
- ALDH8A1 (aldehyde dehydrogenase 8 family member A1)
- APBA2 (amyloid beta precursor protein binding family A member 2)
- APPBP2 (amyloid beta precursor protein binding protein 2)
- ATP1B1 (ATPase Na+/K+ transporting subunit beta 1)
- BAG3 (BAG cochaperone 3)
- BAMBI (BMP and activin membrane bound inhibitor)
- BCAS2 (BCAS2 pre-mRNA processing factor)
- BRAP (BRCA1 associated protein)
- BRD2 (bromodomain containing 2)
- CACYBP (calcyclin binding protein)
- CASP3 (caspase 3)
- CERT1 (ceramide transporter 1)
- CHAC1 (ChaC glutathione specific gamma-glutamylcyclotransferase 1)
- CKS2 (CDC28 protein kinase regulatory subunit 2)
- CREM (cAMP responsive element modulator)
- CSRNP2 (cysteine and serine rich nuclear protein 2)
- DDIT3 (DNA damage inducible transcript 3)
- DDX52 (DExD-box helicase 52)
- DNAJA1 (DnaJ heat shock protein family (Hsp40) member A1)
- DNAJB1 (DnaJ heat shock protein family (Hsp40) member B1)
- DNAJB4 (DnaJ heat shock protein family (Hsp40) member B4)
- DNAJB6 (DnaJ heat shock protein family (Hsp40) member B6)
- DNAJB9 (DnaJ heat shock protein family (Hsp40) member B9)
- EFNB2 (ephrin B2)
- EIF2AK3 (eukaryotic translation initiation factor 2 alpha kinase 3)
- EIF5 (eukaryotic translation initiation factor 5)
- EOGT (EGF domain specific O-linked N-acetylglucosamine transferase)
- ERN2 (endoplasmic reticulum to nucleus signaling 2)
- FAM53C (family with sequence similarity 53 member C)
- GADD45A (growth arrest and DNA damage inducible alpha)
- GCLM (glutamate-cysteine ligase modifier subunit)
- GCM1 (GCM transcription factor 1)
- H1-6 (H1.6 linker histone, cluster member)
- H2AC17 (H2A clustered histone 17)
- H2AC6 (H2A clustered histone 6)
- H2BC12 (H2B clustered histone 12)
- H2BC12L (H2B clustered histone 12 like)
- H2BC5 (H2B clustered histone 5)
- H2BC6 (H2B clustered histone 6)
- H2BC7 (H2B clustered histone 7)
- H2BC9 (H2B clustered histone 9)
- H3-3B (H3.3 histone B)
- HBS1L (HBS1 like translational GTPase)
- HERPUD1 (homocysteine inducible ER protein with ubiquitin like domain 1)
- HEXIM1 (HEXIM P-TEFb complex subunit 1)
- HMOX1 (heme oxygenase 1)
- HSP90AA1 (heat shock protein 90 alpha family class A member 1)
- HSPA14 (heat shock protein family A (Hsp70) member 14)
- HSPA4L (heat shock protein family A (Hsp70) member 4 like)
- HSPA5 (heat shock protein family A (Hsp70) member 5)
- HSPA6 (heat shock protein family A (Hsp70) member 6)
- HSPA8 (heat shock protein family A (Hsp70) member 8)
- HSPB1 (heat shock protein family B (small) member 1)
- HSPE1 (heat shock protein family E (Hsp10) member 1)
- HSPH1 (heat shock protein family H (Hsp110) member 1)
- IER5 (immediate early response 5)
- JMJD6 (jumonji domain containing 6, arginine demethylase and lysine hydroxylase)
- KLHL21 (kelch like family member 21)
- LOC399491
- MAP1LC3B (microtubule associated protein 1 light chain 3 beta)
- MED1 (mediator complex subunit 1)
- MICOS10P1 (MICOS10 pseudogene 1)
- MIR22HG (MIR22 host gene)
- MRPL18 (mitochondrial ribosomal protein L18)
- MSH4 (mutS homolog 4)
- MTF1 (metal regulatory transcription factor 1)
- N4BP2L2 (NEDD4 binding protein 2 like 2)
- NXF1 (nuclear RNA export factor 1)
- OR2B6 (olfactory receptor family 2 subfamily B member 6)
- OSBP (oxysterol binding protein)
- PCF11 (PCF11 cleavage and polyadenylation factor subunit)
- PPP1R10 (protein phosphatase 1 regulatory subunit 10)
- PPP1R15A (protein phosphatase 1 regulatory subunit 15A)
- PSMD11 (proteasome 26S subunit, non-ATPase 11)
- RBBP6 (RB binding protein 6, ubiquitin ligase)
- RBM8A (RNA binding motif protein 8A)
- SAP18 (Sin3A associated protein 18)
- SCG5 (secretogranin V)
- SERINC5 (serine incorporator 5)
- SLC33A1 (solute carrier family 33 member 1)
- SLC7A11 (solute carrier family 7 member 11)
- SNIP1 (Smad nuclear interacting protein 1)
- SOD2 (superoxide dismutase 2)
- SPATA2 (spermatogenesis associated 2)
- SUCO (SUN domain containing ossification factor)
- TOB1 (transducer of ERBB2, 1)
- TOB2 (transducer of ERBB2, 2)
- TRA2B (transformer 2 beta homolog)
- TUFT1 (tuftelin 1)
- TULP3 (TUB like protein 3)
- UBB (ubiquitin B)
- UGDH (UDP-glucose 6-dehydrogenase)
- WASL (WASP like actin nucleation promoting factor)
- WDR47 (WD repeat domain 47)
- ZBTB43 (zinc finger and BTB domain containing 43)
- ZC3HAV1 (zinc finger CCCH-type containing, antiviral 1)
- ZMYM5 (zinc finger MYM-type containing 5)
- ZNF408 (zinc finger protein 408)

Decreased expression (100):
- NEIL3 (nei like DNA glycosylase 3)
- ZNF395 (zinc finger protein 395)
- SLC35A5 (solute carrier family 35 member A5)
- ACVR1 (activin A receptor type 1)
- TMEM131L (transmembrane 131 like)
- CD14 (CD14 molecule)
- RAD54L (RAD54 like)
- SPG11 (SPG11 vesicle trafficking associated, spatacsin)
- CCL2 (C-C motif chemokine ligand 2)
- HELLS (helicase, lymphoid specific)
- PTPN6 (protein tyrosine phosphatase non-receptor type 6)
- TMEM168 (transmembrane protein 168)
- SAMSN1 (SAM domain, SH3 domain and nuclear localization signals 1)
- CROCCP2 (CROCC pseudogene 2)
- TMEM158 (transmembrane protein 158)
- SPP1 (secreted phosphoprotein 1)
- NEK4 (NIMA related kinase 4)
- TNF (tumor necrosis factor)
- FIRRM (FIGNL1 interacting regulator of recombination and mitosis)
- KIFC1 (kinesin family member C1)
- XYLT1 (xylosyltransferase 1)
- SCAF8 (SR-related CTD associated factor 8)
- RUVBL1 (RuvB like AAA ATPase 1)
- IMP3 (IMP U3 small nucleolar ribonucleoprotein 3)
- RCBTB2 (RCC1 and BTB domain containing protein 2)
- EMC2 (ER membrane protein complex subunit 2)
- RGS13 (regulator of G protein signaling 13)
- LYL1 (LYL1 basic helix-loop-helix family member)
- CCL4 (C-C motif chemokine ligand 4)
- TRMT11 (tRNA methyltransferase 11)
- IPCEF1 (interaction protein for cytohesin exchange factors 1)
- EMG1 (EMG1 N1-specific pseudouridine methyltransferase)
- NUDT15 (nudix hydrolase 15)
- LPAR6 (lysophosphatidic acid receptor 6)
- PDGFC (platelet derived growth factor C)
- STAU2 (staufen double-stranded RNA binding protein 2)
- CYBC1 (cytochrome b-245 chaperone 1)
- NIPSNAP2 (nipsnap homolog 2)
- TRAC (T cell receptor alpha constant)
- RRAGA (Ras related GTP binding A)
- POGK (pogo transposable element derived with KRAB domain)
- TRIM13 (tripartite motif containing 13)
- CCL20 (C-C motif chemokine ligand 20)
- MT1HL1 (metallothionein 1H like 1)
- RRS1 (regulator of ribosome synthesis 1)
- TNS3 (tensin 3)
- CPOX (coproporphyrinogen oxidase)
- ZMIZ1 (zinc finger MIZ-type containing 1)
- IER3 (immediate early response 3)
- IFNGR2 (interferon gamma receptor 2)
- LIPT1 (lipoyltransferase 1)
- MYC (MYC proto-oncogene, bHLH transcription factor)
- GSAP (gamma-secretase activating protein)
- CLEC5A (C-type lectin domain containing 5A)
- CXCR4 (C-X-C motif chemokine receptor 4)
- CYTIP (cytohesin 1 interacting protein)
- CD9 (CD9 molecule)
- HMGB3 (high mobility group box 3)
- SERPINB2 (serpin family B member 2)
- RASA1 (RAS p21 protein activator 1)
- TNFRSF1B (TNF receptor superfamily member 1B)
- BCL2A1 (BCL2 related protein A1)
- C3AR1 (complement C3a receptor 1)
- LBR (lamin B receptor)
- KIF21B (kinesin family member 21B)
- METTL18 (methyltransferase 18, RPL3 N3(tau)-histidine)
- COQ9 (coenzyme Q9)
- NIF3L1 (NGG1 interacting factor 3 like 1)
- PTGER2 (prostaglandin E receptor 2)
- VPS52 (VPS52 subunit of GARP complex)
- ZNF706 (zinc finger protein 706)
- CXCL8 (C-X-C motif chemokine ligand 8)
- CHST12 (carbohydrate sulfotransferase 12)
- HLX (H2.0 like homeobox)
- ZNF207 (zinc finger protein 207)
- RASSF2 (Ras association domain family member 2)
- SPRY2 (sprouty RTK signaling antagonist 2)
- RESF1 (retroelement silencing factor 1)
- CSK (C-terminal Src kinase)
- CISD1 (CDGSH iron sulfur domain 1)
- RUNX1-IT1 (RUNX1 intronic transcript 1)
- NUP58 (nucleoporin 58)
- F3 (coagulation factor III, tissue factor)
- CYREN (cell cycle regulator of NHEJ)
- GPR18 (G protein-coupled receptor 18)
- GINS2 (GINS complex subunit 2)
- ARID5B (AT-rich interaction domain 5B)
- POLI (DNA polymerase iota)
- PDHB (pyruvate dehydrogenase E1 subunit beta)
- COQ2 (coenzyme Q2, polyprenyltransferase)
- BDH1 (3-hydroxybutyrate dehydrogenase 1)
- GFI1 (growth factor independent 1 transcriptional repressor)
- DENND4B (DENN domain containing 4B)
- ZBED5 (zinc finger BED-type containing 5)
- DGKZ (diacylglycerol kinase zeta)
- MT1E (metallothionein 1E)
- CCND3 (cyclin D3)
- TLR2 (toll like receptor 2)
- MNDA (myeloid cell nuclear differentiation antigen)
- ENPP2 (ectonucleotide pyrophosphatase/phosphodiesterase 2)
